Gene set: BRD-K49313348
Species: Homo sapiens
Database: Harmonizome dataset LINCS L1000 CMAP Chemical Perturbation Consensus Signatures
Set type: small molecule perturbation
Association: gene-small molecule associations by differential expression of gene following small molecule perturbation
Measurement: gene expression by L1000 assay

Increased expression (52):
RHOB, PRKCH, FABP4, OGFOD1, MCOLN1, PEX19, KCNV1, PAK1, CHRDL1, KIR3DL1, MYCT1, RASAL2, ABCC9, CYP7A1, EPHX1, KRT4, SERPINB13, NQO2, TAS2R16, IL12B, ID4, EDA, LMO3, RAMP2, LZTFL1,
DNMT3A, KIR2DL1, PCOLCE2, MIS18BP1, MNAT1, PLIN1, RIT1, PRDX2, METTL16, RBM28, TBC1D22B, EXO5, PIK3CG, GNRHR, ADAMTSL4, TNFSF15, ADIPOQ, PIGQ, ALDH1A2, TLX1, ZNF423, ATAD5, RHBDF2, SELE, LIPE,
ZNF571, FAM107A

Decreased expression (76):
- TM9SF3 (transmembrane 9 superfamily member 3)
- CCNP (cyclin P)
- CANT1 (calcium activated nucleotidase 1)
- G3BP2 (G3BP stress granule assembly factor 2)
- RPGRIP1 (RPGR interacting protein 1)
- MBOAT2 (membrane bound glycerophospholipid O-acyltransferase 2)
- PLA2G10 (phospholipase A2 group X)
- IL12RB1 (interleukin 12 receptor subunit beta 1)
- TIMP1 (TIMP metallopeptidase inhibitor 1)
- BCAS1 (brain enriched myelin associated protein 1)
- DHX32 (DEAH-box helicase 32 (putative))
- ARPC1B (actin related protein 2/3 complex subunit 1B)
- TCP10L (t-complex 10 like)
- ATM (ATM serine/threonine kinase)
- CXCR5 (C-X-C motif chemokine receptor 5)
- FBXO21 (F-box protein 21)
- B3GAT1 (beta-1,3-glucuronyltransferase 1)
- ANK1 (ankyrin 1)
- WRAP73 (WD repeat containing, antisense to TP73)
- HSD17B2 (hydroxysteroid 17-beta dehydrogenase 2)
- GJB1 (gap junction protein beta 1)
- NEDD4L (NEDD4 like E3 ubiquitin protein ligase)
- PRPSAP2 (phosphoribosyl pyrophosphate synthetase associated protein 2)
- PRDM12 (PR/SET domain 12)
- FBXL12 (F-box and leucine rich repeat protein 12)
- BAD (BCL2 associated agonist of cell death)
- TREML2 (triggering receptor expressed on myeloid cells like 2)
- VENTX (VENT homeobox)
- ARHGAP6 (Rho GTPase activating protein 6)
- HDAC1 (histone deacetylase 1)
- PIM2 (Pim-2 proto-oncogene, serine/threonine kinase)
- CEP192 (centrosomal protein 192)
- DPF3 (double PHD fingers 3)
- ANK3 (ankyrin 3)
- MAGEA12 (MAGE family member A12)
- E2F1 (E2F transcription factor 1)
- GATA4 (GATA binding protein 4)
- ICOS (inducible T cell costimulator)
- ACAD10 (acyl-CoA dehydrogenase family member 10)
- CLCN2 (chloride voltage-gated channel 2)
- TARBP2 (TARBP2 subunit of RISC loading complex)
- SMCP (sperm mitochondria associated cysteine rich protein)
- STX16 (syntaxin 16)
- MXD3 (MAX dimerization protein 3)
- NCOA4 (nuclear receptor coactivator 4)
- FOLH1B (folate hydrolase 1B (pseudogene))
- MRC2 (mannose receptor C-type 2)
- MAF (MAF bZIP transcription factor)
- NSUN6 (NOP2/Sun RNA methyltransferase 6)
- CDHR2 (cadherin related family member 2)
- BUB1B (BUB1 mitotic checkpoint serine/threonine kinase B)
- CEP55 (centrosomal protein 55)
- LHX2 (LIM homeobox 2)
- CNR2 (cannabinoid receptor 2)
- LINC00667 (long independently transcribed non-coding RNA 667)
- GAK (cyclin G associated kinase)
- MUC6 (mucin 6, oligomeric mucus/gel-forming (gene/pseudogene))
- SLC35D2 (solute carrier family 35 member D2)
- DPEP3 (dipeptidase 3)
- SLBP (stem-loop histone mRNA binding protein)
- MS4A12 (membrane spanning 4-domains A12)
- DDX11 (DEAD/H-box helicase 11)
- COLEC11 (collectin subfamily member 11)
- AFG3L2 (AFG3 like matrix AAA peptidase subunit 2)
- RNF128 (ring finger protein 128)
- LGR4 (leucine rich repeat containing G protein-coupled receptor 4)
- NFATC2IP (nuclear factor of activated T cells 2 interacting protein)
- PPP3CA (protein phosphatase 3 catalytic subunit alpha)
- NAAA (N-acylethanolamine acid amidase)
- MAGEA3 (MAGE family member A3)
- MVP (major vault protein)
- PDCD1 (programmed cell death 1)
- SLC5A2 (solute carrier family 5 member 2)
- VIPR1 (vasoactive intestinal peptide receptor 1)
- AVPR1B (arginine vasopressin receptor 1B)
- HSD17B3 (hydroxysteroid 17-beta dehydrogenase 3)
